Gene set: LJP006 SKBR3 24H-JNK-9L-0.37
Species: Homo sapiens
Database: Enrichr library LINCS L1000 Chem Pert
Set type: genes differentially expressed after treatment with a drug or compound
Resource: https://clue.io/

Up-regulated or higher (43):
- H2BC5 (H2B clustered histone 5)
- MSLN (mesothelin)
- SPON1 (spondin 1)
- COQ9 (coenzyme Q9)
- BECN1 (beclin 1)
- PLAC8 (placenta associated 8)
- CYP1B1 (cytochrome P450 family 1 subfamily B member 1)
- PPP3CA (protein phosphatase 3 catalytic subunit alpha)
- ZNF217 (zinc finger protein 217)
- TSPAN3 (tetraspanin 3)
- CTNNAL1 (catenin alpha like 1)
- TCFL5 (transcription factor like 5)
- N4BP2L2 (NEDD4 binding protein 2 like 2)
- SFTPB (surfactant protein B)
- ZKSCAN1 (zinc finger with KRAB and SCAN domains 1)
- CIAPIN1 (cytokine induced apoptosis inhibitor 1)
- LMO3 (LIM domain only 3)
- FABP6 (fatty acid binding protein 6)
- GAA (alpha glucosidase)
- ABCA3 (ATP binding cassette subfamily A member 3)
- CAPN2 (calpain 2)
- HEBP1 (heme binding protein 1)
- LPCAT1 (lysophosphatidylcholine acyltransferase 1)
- COL9A2 (collagen type IX alpha 2 chain)
- ALOX5 (arachidonate 5-lipoxygenase)
- SFRP1 (secreted frizzled related protein 1)
- CEP57 (centrosomal protein 57)
- ANKRD10 (ankyrin repeat domain 10)
- ACSL3 (acyl-CoA synthetase long chain family member 3)
- CDC42EP3 (CDC42 effector protein 3)
- MLPH (melanophilin)
- TNC (tenascin C)
- FOS (Fos proto-oncogene, AP-1 transcription factor subunit)
- SEMA3C (semaphorin 3C)
- ADH1B (alcohol dehydrogenase 1B (class I), beta polypeptide)
- IARS2 (isoleucyl-tRNA synthetase 2, mitochondrial)
- XBP1 (X-box binding protein 1)
- SEMA6A (semaphorin 6A)
- NUDT9 (nudix hydrolase 9)
- GULP1 (GULP PTB domain containing engulfment adaptor 1)
- GDF15 (growth differentiation factor 15)
- LRRFIP1 (LRR binding FLII interacting protein 1)
- L1CAM (L1 cell adhesion molecule)

Down-regulated or lower (62):
- ABHD4 (abhydrolase domain containing 4, N-acyl phospholipase B)
- ACTB (actin beta)
- ADI1 (acireductone dioxygenase 1)
- AKAP12 (A-kinase anchoring protein 12)
- ANXA1 (annexin A1)
- ATF5 (activating transcription factor 5)
- C2CD5 (C2 calcium dependent domain containing 5)
- CALD1 (caldesmon 1)
- CALML3 (calmodulin like 3)
- CALR (calreticulin)
- CD2 (CD2 molecule)
- CD58 (CD58 molecule)
- CREG1 (cellular repressor of E1A stimulated genes 1)
- CST3 (cystatin C)
- CXCL9 (C-X-C motif chemokine ligand 9)
- DOCK4 (dedicator of cytokinesis 4)
- EIF5A (eukaryotic translation initiation factor 5A)
- F2RL1 (F2R like trypsin receptor 1)
- FABP5 (fatty acid binding protein 5)
- FCGR1BP (Fc gamma receptor Ib, pseudogene)
- FILIP1L (filamin A interacting protein 1 like)
- FKBP1A (FKBP prolyl isomerase 1A)
- FYN (FYN proto-oncogene, Src family tyrosine kinase)
- GABRE (gamma-aminobutyric acid type A receptor subunit epsilon)
- GLUL (glutamate-ammonia ligase)
- GNAI1 (G protein subunit alpha i1)
- GNAS (GNAS complex locus)
- GPNMB (glycoprotein nmb)
- GZMK (granzyme K)
- HACD3 (3-hydroxyacyl-CoA dehydratase 3)
- HOXC10 (homeobox C10)
- HOXC6 (homeobox C6)
- HPSE (heparanase)
- HSPA2 (heat shock protein family A (Hsp70) member 2)
- HSPB1 (heat shock protein family B (small) member 1)
- KRT16 (keratin 16)
- KRT23 (keratin 23)
- KRT6B (keratin 6B)
- LANCL2 (LanC like glutathione S-transferase 2)
- LPAR6 (lysophosphatidic acid receptor 6)
- LYZ (lysozyme)
- MAPKAPK5 (MAPK activated protein kinase 5)
- MARCKSL1 (MARCKS like 1)
- ME1 (malic enzyme 1)
- MINK1 (misshapen like kinase 1)
- MMP9 (matrix metallopeptidase 9)
- MT1X (metallothionein 1X)
- PITX1 (paired like homeodomain 1)
- PLA2G7 (phospholipase A2 group VII)
- PLAU (plasminogen activator, urokinase)
- PLS3 (plastin 3)
- POLE2 (DNA polymerase epsilon 2, accessory subunit)
- RIN2 (Ras and Rab interactor 2)
- SERPINB3 (serpin family B member 3)
- SFN (stratifin)
- SGK1 (serum/glucocorticoid regulated kinase 1)
- STMN1 (stathmin 1)
- TCN1 (transcobalamin 1)
- TFR2 (transferrin receptor 2)
- TWF2 (twinfilin actin binding protein 2)
- VAT1 (vesicle amine transport 1)
- VNN1 (vanin 1)
